LJI308_SW 900
Homo sapiens, Harmonizome dataset Tahoe Therapeutics Tahoe 100M Perturbation Atlas

LJI308 perturbation in SW 900 cell line (Tahoe Therapeutics)

Set type: drug perturbation
Association: gene-drug perturbation associations by differential expression of gene following drug perturbation
Measurement: gene expression by RNA-seq

Increased expression (100):
GAPDH, HSP90B1, MT2A, CYP1B1, ASPH, SQSTM1, FTL, VIM, PTMA, NAMPT, B2M, NPM1, HLA-B, CANX, SFTPA2, FN1, TPT1, ENO1, PRRC2C, RPL26, HSP90AA1, PTGS2, HSPA5, RACK1, RPS12,
HSP90AB1, LMNA, CXCL8, TPR, AKAP12, TMSB10, AHNAK, RPS8, RPL31, HNRNPA2B1, PLOD2, S100A6, NDRG1, ATP2B1, ITGA1, S100A10, ATP1B1, RPL37A, NAP1L1, TRIO, RPL12, RPS6, CTNNB1, RPS27, KTN1,
TPI1, ELL2, YWHAZ, RPS3, RPL37, P4HA1, RPL35A, SOX4, DUSP6, RPS19, TMSB4X, BASP1, PGK1, CALR, RPLP1, PABPC1, BZW1, TMEM156, RPS27A, ARID4B, EIF3A, CRIM1, RPL9, RPL11, APLP2,
SMAD3, ANKRD28, EXT1, OSMR, APP, RPS29, NIPBL, FAT1, UBC, FNDC3B, HNRNPH1, RPL23, LDHA, RPL36, HIPK2, KDM3A, EIF4A1, EREG, SPTBN1, WSB1, IFI6, ITGA2, ASH1L, RBPJ, HLA-A

Decreased expression (100):
- NRG1 (neuregulin 1)
- VCL (vinculin)
- P4HB (prolyl 4-hydroxylase subunit beta)
- PHLDA1 (pleckstrin homology like domain family A member 1)
- EGR1 (early growth response 1)
- AEBP2 (AE binding protein 2)
- POTEF (POTE ankyrin domain family member F)
- VEGFA (vascular endothelial growth factor A)
- PDLIM5 (PDZ and LIM domain 5)
- EFCAB13 (EF-hand calcium binding domain 13)
- ATN1 (atrophin 1)
- POU2F2 (POU class 2 homeobox 2)
- TENM4 (teneurin transmembrane protein 4)
- RCOR1 (REST corepressor 1)
- GPC6 (glypican 6)
- INTS6 (integrator complex subunit 6)
- PALLD (palladin, cytoskeletal associated protein)
- TUFT1 (tuftelin 1)
- ERN1 (endoplasmic reticulum to nucleus signaling 1)
- EPC2 (enhancer of polycomb 2)
- ELOVL5 (ELOVL fatty acid elongase 5)
- LINGO2 (leucine rich repeat and Ig domain containing 2)
- PRH1 (proline rich protein HaeIII subfamily 1)
- CADM1 (cell adhesion molecule 1)
- PLSCR2 (phospholipid scramblase 2)
- FRY (FRY microtubule binding protein)
- MBD5 (methyl-CpG binding domain protein 5)
- SOX5 (SRY-box transcription factor 5)
- LINC02798 (long independently transcribed non-coding RNA 2798)
- TTC23L (tetratricopeptide repeat domain 23 like)
- ARF4 (ARF GTPase 4)
- SLC6A13 (solute carrier family 6 member 13)
- LRRC23 (leucine rich repeat containing 23)
- IGFBP3 (insulin like growth factor binding protein 3)
- PXDNL (peroxidasin like)
- SUSD1 (sushi domain containing 1)
- PLA2G12B (phospholipase A2 group XIIB)
- AGRN (agrin)
- ANKUB1 (ankyrin repeat and ubiquitin domain containing 1)
- WDR49 (WD repeat domain 49)
- EXOSC3 (exosome component 3)
- SLC20A2 (solute carrier family 20 member 2)
- SEMA5A (semaphorin 5A)
- ZCCHC7 (zinc finger CCHC-type containing 7)
- CCDC138 (coiled-coil domain containing 138)
- NABP1 (nucleic acid binding protein 1)
- FAM151B (family with sequence similarity 151 member B)
- GLIPR1 (GLI pathogenesis related 1)
- SDK1 (sidekick cell adhesion molecule 1)
- IGF2 (insulin like growth factor 2)
- TRIM72 (tripartite motif containing 72)
- DDIT3 (DNA damage inducible transcript 3)
- HLA-G (major histocompatibility complex, class I, G)
- ADAM20 (ADAM metallopeptidase domain 20)
- GLUL (glutamate-ammonia ligase)
- GRB10 (growth factor receptor bound protein 10)
- HOMER1 (homer scaffold protein 1)
- TNFRSF6B (TNF receptor superfamily member 6b)
- DHFR (dihydrofolate reductase)
- LY6E (lymphocyte antigen 6 family member E)
- TLL2 (tolloid like 2)
- SCNN1A (sodium channel epithelial 1 subunit alpha)
- NCAPG2 (non-SMC condensin II complex subunit G2)
- GLCCI1 (glucocorticoid induced 1)
- FGF14 (fibroblast growth factor 14)
- ERI2 (ERI1 exoribonuclease family member 2)
- NPAS1 (neuronal PAS domain protein 1)
- DGKI (diacylglycerol kinase iota)
- MROH1 (maestro heat like repeat family member 1)
- CCNL1 (cyclin L1)
- ANKMY1 (ankyrin repeat and MYND domain containing 1)
- TIMP2 (TIMP metallopeptidase inhibitor 2)
- RSU1 (Ras suppressor protein 1)
- KCNMA1 (potassium calcium-activated channel subfamily M alpha 1)
- RNF44 (ring finger protein 44)
- ITGB3 (integrin subunit beta 3)
- SLC38A6 (solute carrier family 38 member 6)
- MAP1LC3B (microtubule associated protein 1 light chain 3 beta)
- DNAH5 (dynein axonemal heavy chain 5)
- POLN (DNA polymerase nu)
- MOB3B (MOB kinase activator 3B)
- MYOCOS (myocilin opposite strand)
- C5AR1 (complement C5a receptor 1)
- RUNX2 (RUNX family transcription factor 2)
- MNT (MAX network transcriptional repressor)
- PCMTD1 (protein-L-isoaspartate (D-aspartate) O-methyltransferase domain containing 1)
- CFAP70 (cilia and flagella associated protein 70)
- KCNMB4 (potassium calcium-activated channel subfamily M regulatory beta subunit 4)
- PGAM4 (phosphoglycerate mutase family member 4)
- NLK (nemo like kinase)
- TTYH3 (tweety family member 3)
- WDR27 (WD repeat domain 27)
- ZNF644 (zinc finger protein 644)
- LENG8 (leukocyte receptor cluster member 8)
- GPATCH2L (G-patch domain containing 2 like)
- CDKL4 (cyclin dependent kinase like 4)
- BAG5 (BAG cochaperone 5)
- COL7A1 (collagen type VII alpha 1 chain)
- GOSR1 (golgi SNAP receptor complex member 1)
- IGFBP4 (insulin like growth factor binding protein 4)
